# Defining Features Oriented Crispr-Cas9 GSE119949 1

Organism: Mus musculus
Source: Enrichr library RNAseq Automatic GEO Signatures Mouse
Set type: genes differentially expressed between conditions of a GEO RNA-seq study

Up-regulated or higher (250):
1700030C10Rik, 2310011J03Rik, 2410002F23Rik, 2610008E11Rik, AC152063.15, Adam1a, Adamtsl1, Afap1, Akap8, Alcam, Ankrd16, Ap5z1, Arhgef26, Arid1a, Arl16, Asb6, Atp13a1, Atp9b, AU019823, BC049715, Bdp1, Bicra, Bmi1, Brd2, Brd9,
Brpf1, C130050O18Rik, Capn3, Caskin2, Cbarp, Ccdc137, Ccn1, Ccn2, Ccno, Cdh24, Cdx2, Cherp, Chpf2, Cilp2, Clec16a, Cog8, Crtc1, Csrnp1, Cyb5rl, Cyp26a1, Daglb, Ddx51, Dgcr8, Dhx37, Dido1,
Dnaja1, Dnajc25, Dph2, Edn1, Ehd2, Eif4g1, Eif4g3, Emc1, Eme2, Ercc4, Erf, Etv3, Evx1, Fam222b, Fam53c, Fasn, Fem1a, Fhip1b, Fhod1, Flvcr1, Fmnl3, Fosb, Fut2b, Gata3, Gbp5,
Gcm1, Glis2, GM10478, Gm16425, Gm19426, Gm2237, Gm3052, Gm9207, Gon4l, Gorasp1, Gpaa1, Gpat3, Gpatch3, Gpc4, Gpr37, Gripap1, Gtpbp8, Hip1, Hoxa7, Hr, Htra1, Id1, Igfbp3, Igsf11, Inka2,
Ipo4, Irs2, Isl1, Isl2, Itfg2, Jade1, Jarid2, Kcnj9, Kcnk2, Kctd1, Kdm6a, Klhl18, Limch1, Lrrn4, Lrpap1, Lrrc14, Luc7l3, Mafg, Magel2, Mark2, Meis2, Mettl6, Mfap1a, Mfsd12, Mllt1,
Mllt6, Mns1, mt-Atp8, Myo19, Nagpa, Nap1l2, Nfkbie, Nufip2, Oxct2a, Oxct2b, Parp3, Pcdh8, Pcdhgb4, Pcdhgb5, Pdcd11, Peg3, Per2, Phf12, Pidd1, Piezo2, Pign, Pisd-ps2, Plxdc2, Ppp1r10, Prickle1,
Prkch, Prob1, Prr14, Prr22, Prr3, Ptch2, Ptn, Ptpn23, Ptprg, Rarg, Rbbp6, Rbm19, Rbm25, Rbm27, Rbm33, Rbmx, Recql4, Rela, Rexo4, Rfx1, Rhot2, Rnf41, Robo4, Rps6kb2, Rpusd1,
Rreb1, Rrp12, Sack1h, Sall3, Sall4, Satb2, Scap, Sema4b, Setd1a, Setd1b, Skic2, Slc25a10, Slc25a44, Slc25a47, Slc38a12, Slc39a4, Slc43a2, Slc4a2, Slc5a6, Slc61a1, Slc66a1, Smg5, Snai1, Son, Sox21,
Spen, Sphk2, Sppl2b, Spred3, Sptan1, Srsf6, Stard8, Stk4, Sumf1, Syde1, Syvn1, Szt2, Taf1c, Tchh, Tenm4, Tepsin, Thbs3, Thrap3, Tigd5, Tln1, Tmem39b, Tmem79, Tnfrsf25, Trim39, Trim6,
Trmt44, Tsku, Tyw2, Ubap2l, Usp19, Usp42, Vstm2a, Wbp1l, Wdr33, Wdr62, Ythdc1, Zbtb10, Zbtb35, Zeb1, Zeb2, Zfp276, Zfp296, Zfp335, Zfp384, Zfp408, Zfp618, Zfp628, Zfp783, Zfp946, Zscan18

Down-regulated or lower (250):
1700028B04Rik 2810408A11Rik Abcg1 Ace Acp6 Acss1 Adm Aldoc Ampd3 Ank3 Ankrd37 Ano10 Anxa2 Anxa6 Apoc1 Arl3 Armh4 Arrb1 Atp12a Atp1a2 Atp1a3 Atp1b2 Atp2a3 Atp6v0a4 BC021614
Bcas1 Bhlha15 Bhlhe40 Bmf Bmp7 Bnip3 Btnl7-ps C2 C3 C8b C8g Cacna1h Cacng4 Cacng5 Camk2b Camkk1 Ccdc68 Cdc42ep2 Cdhr1 Cebpzos Cenpa Cers4 Cfap20dc Cisd3 Ckmt1
Cldn4 Cldn6 Cldn7 Clmn Cmklr1 Cnga3 Cntd1 Cntn2 Cobl Copz2 Coq2 Coq8a Coro2a Coro2b Cpne9 Cpt1b Cyfip2 Cyp2s1 Dclk2 Dhcr7 Dis3l Dixdc1 Dnah8 Dpep3 Drc3
Ell3 Eno2 Entpd2 Epcam Ero1a Extl1 Fah Fam114a1 Fam163b Fam81a Fbxo41 Fetub Fgf3 Fgf8 Fggy Fstl1 Fxyd5 Fxyd6 Gad1 Garnl3 Gask1b Gcnt4 Gkap1 Gldc Gls2
Gm19680 Gm2a Gm5537 Gm7284 Gna15 Gpx7 Grik4 Gzf1 Hmgcs1 Hmgcs2 Hnf4a Hopx Hpcal4 Ifi30 Kcng1 Kcnip2 Kcnq2 Kctd19 Klk1 Klk13 Kyat3 Ldb3 Lhfpl5 Lingo1 Lmo1
Lpl Lrrc27 Lrrc31 Lrrc8e Lynx1 Majin Mapk6 Matn3 Mcat Mcf2 Mgat3 Mipol1 Mmel1 Mmp11 Mmp2 Msmo1 Mturn Myl4 Myl7 Myo1g N4bp2l1 Nab2 Ndrg1 Ndrg2 Nradd
Nrsn2 Nudt2 Nxph4 Oas3 Osbpl1a P4ha1 Padi2 Paqr5 Paqr7 Pcbd1 Pcbp3 Pck2 Pde8a Pde9a Pdk2 Pfkp Pgc Pgm2 Pgpep1 Pik3c2b Piwil4 Pla2g10 Pla2g5 Plxdc1 Ppp1r3b
Ppp2r2c Prdm5 Prelid2 Prkcb Prmt7 Prtn3 Ptgds Pxylp1 Pycr1 Rab25 Rab3a Rac2 Rasd2 Rcan3 Reep5 Rhobtb1 Rims3 RP23-41B18.5 Rps6ka2 Rras Rsph3b Rspo4 Scarb1 Scd1 Sdr39u1
Seh1l Selenbp1 Selenoo Sema4a Sema5b Septin6 Serinc2 Sh3gl2 Sirpa Slc11a1 Slc12a8 Slc2a4 Slc30a3 Slc38a3 Slc67a1 Slco4a1 Slfn9 Smarcd3 Smim45 Smpd3 Snx25 Sun1 Susd4 Susd5 Syngr1
Syt7 Syt9 Tagln2 Tdrd12 Tfr2 Tgfbi Tgm2 Thy1 Timp2 Tle5 Tmem106c Tmem205 Tmem229b Tmem40 Tmem63a Trim29 Tspan15 Tst Ttc39c Twf2 Txlnb Unc5a Wdr86 Zc3h6 Zscan5b

Study: GSE119949
